# Duvelisib

Organism: Homo sapiens
Source: Enrichr library Proteomics Drug Atlas 2023
Set type: proteins whose abundance changes after treatment with a compound
Resource: https://www.nature.com/articles/s41587-022-01539-0

Up-regulated or higher (146):
AASS, ABHD3, ABTB1, ACAD10, ACADS, ACSF2, ADCK5, ADGRF1, AHNAK2, AKAP12, ALDH3B1, ALDH6A1, ANKS6, APPL2, ASIC1, AZGP1, BCL6, BOK, CACNB3, CALCOCO1, CARHSP1, CASTOR2, CBR1, CBR4, CD109,
CLDN3, CNTNAP3, COQ8A, CRYL1, CTHRC1, CYBC1, CYP24A1, CYP2U1, DHTKD1, DNAH5, DOCK11, DUSP6, E2F1, ELF1, ELF3, EPM2AIP1, ERBB3, ERG28, EVPL, FAM117B, FBXL20, FDFT1, FGB, FKBP7, FN1,
FOXO1, FURIN, GALM, GALNT11, GALT, GGACT, GLCE, GNE, GRB7, GRHL1, GRN, GSN, H1-0, H6PD, HECA, HEXD, HMGCR, HSD17B8, IDI1, IGF1R, INSR, IRS2, ITGA7, KLHL36, KMT5C,
LRP11, LTBP3, MAGI1, MAN1A1, MAP2, MOSPD1, MROH1, MSRB2, MT2A, NDRG1, NPTXR, NR1D1, NR4A2, NUDT6, NUDT7, OGFRL1, OPTN, PARP9, PBXIP1, PCMTD1, PCMTD2, PCSK9, PDCD4, PDK2, PDK3,
PKD2, PLEK, PLEKHB1, PPL, PSMB9, PWWP3B, PXMP4, PXYLP1, RB1CC1, RBL2, RTN2, SLC16A6, SLC17A5, SLC30A3, SLC9D1, SNCA, SPATA20, SQLE, SREBF2, STMN1, SYN1, SYNE2, SYTL1, TBC1D17, TBC1D8,
TCF7L2, TDRKH, TFPI, TM7SF2, TMBIM6, TMC4, TMEM120A, TMEM263, TMEM87B, TMTC4, TRIB1, TST, ULK1, VPS37C, VWA5B2, WDR19, WDR90, WIPI1, WNT16, ZNF226, ZNF236

Down-regulated or lower (147):
RAET1G, GRB10, CDC20, TPM4, ZFP36L1, RGN, OSGIN1, GRPEL2, ASNS, MCOLN2, SHCBP1, COL17A1, PYROXD1, AASDH, SEMA7A, PTPDC1, CD81, FMNL3, KIF27, TEN1, GPAT3, SESN2, SPDL1, CCNB1, DNPH1,
PLEKHB2, SLC7A5, NRP1, TICAM1, FOXO3, TRIB3, PLD6, CDKN3, HOXB9, MAGEA12, ZNF239, CCDC73, DCBLD1, MTHFD2, PRKRIP1, EPHA2, UPP1, KIF2C, CENPE, OSGIN2, SLC1A4, KPNA5, POLH, NFE2L1, AKR1C2,
GPT2, BUB1, GPBP1L1, E2F8, ATXN7L2, BLOC1S2, SYTL3, BUB1B, PRR11, PTTG1, KLF4, PBX3, BAIAP2, IPPK, ZUP1, PIP5K1A, KANK1, SMTN, MICA, STC2, PLK1, PHLDB3, UBE2S, DEPDC7, TNFRSF10A,
CFAP54, KNSTRN, HIVEP3, SPEG, MYO15B, MYH15, ENO1, TNFRSF12A, LIME1, CCNB2, RCOR1, SOCS2, SLC7A11, ZRANB1, SLC7A6, RWDD1, SESN1, BTBD10, BCL9, MAGEA2, WNT10B, KMT5A, SLC71A2, HECW2, SGMS1,
SLC6A8, RNF19B, ARID5B, EIF1AD, CRYBG2, PSPH, PPP3CC, F3, CPA4, ANKRD13D, GLI4, RUSC2, PROSER2, SLC3A2, SPATA7, ABHD17C, LAGE3, LYSMD1, ZMYND19, KLHL23, EED, TRIM16, SPRTN, NAV3, HTATIP2,
ARHGAP19, CDC42EP3, DES, KMT2B, TUBE1, TOP2A, PSAT1, KBTBD8, UCK2, VIM, CADPS, SLC1A5, SHPRH, AEN, TESC, SLC30A1, FITM2, BHLHA15, PROCR, METTL5, ZNF263, ZNF503
